CRCGN016_MCF10A.TP53.M_24H:G22
Homo sapiens, Harmonizome dataset Carcinogenome Chemical Perturbation Carcinogenicity Signatures

2,6-dimethylaniline 98.21 um perturbation at 24 h in MCF10A.TP53.M (Carcinogenome)

Set type: small molecule perturbation
Association: gene-small molecule perturbation associations by differential expression of gene following small molecule perturbation
Measurement: gene expression by L1000 assay

Increased expression (10):
ZNF586, MAP7, CDK19, DDX42, ZNF544, ZNF134, IKBKE, CCL2, STX1A, QDPR

Decreased expression (6):
TNIP1 SLC5A6 TEX10 HAT1 TIMM9 FPGS
